Organism: Homo sapiens
Source: Harmonizome dataset Tahoe Therapeutics Tahoe 100M Perturbation Atlas
Set type: drug perturbation
Association: gene-drug perturbation associations by differential expression of gene following drug perturbation
Measurement: gene expression by RNA-seq

Increased expression (100):
SEMA3A, NLGN1, SEMA3C, SERPINB2, RASAL2, HSP90AB1, VIM, ANKRD12, GAPDH, ITGA2, JMJD1C, ERO1A, TFPI, YBX3, ITGB1, RAB7A, HSPA8, DST, MMP12, MGAT4C, PCDH7, HMGA2, DPYD, UAP1, EHBP1,
ANXA1, NFAT5, IPO7, HERC4, SCD, LRRTM4, SMURF2, AREG, PITPNC1, TXNRD1, YAP1, EEF2, ZNF804A, TENM3, VCAN, DCBLD2, HIVEP2, MACF1, GJA1, ANKS1B, ASPH, ZSWIM6, PCDH9, DDX5, ZBTB20,
OSBPL8, ERC1, EPHA5, CCN2, VMP1, BIRC3, CLTC, SETX, PRDX1, USP34, POTEF, LRBA, SRGAP1, ACTG1, AKAP12, DIP2B, USP9X, ALDH1A1, IMMP2L, ZFAND3, TMCC1, L3MBTL4, AFF4, KCNQ5, CSNK1A1,
LOC112694756, MARCHF4, NEGR1, BCL6, FNIP1, ERBB4, PRR16, UBC, MYPN, EGFR, EEF1A1, DSG2, USP53, ZEB1, NRXN3, BNIP3L, DOCK1, RIMS2, ASXL2, CUBN, INTS6, NAV3, MSRB3, P3H2, RABGAP1L

Decreased expression (100):
PTMA, TOP2A, SMC4, MDM2, MKI67, ECT2, HNRNPA2B1, CENPF, NUCKS1, KIF5B, HSP90B1, SLC2A3, CENPE, NCAPD2, EGLN1, CNRIP1, ARL6IP1, CCNL1, CALM2, ATP5F1B, RRM2, PRR11, CEP192, TPX2, HNRNPH1,
NDC80, PNN, RPLP2, SMCHD1, WDR43, KPNB1, KIF18B, VCL, R3HDM1, CKAP5, TNPO1, NKTR, BTG3, MYL12B, THOC2, DDB2, CXADR, CDCA2, TMEM41B, MLLT10, AFG3L2, MIS18BP1, ASPM, FAR1, KIAA1328,
NSD2, RPS12, CCND1, TUBA1B, IPMK, SF3B2, RPL35A, DIAPH3, AXIN2, TNFRSF10B, RPS21, PRKDC, KDM3A, GASK1B, STIL, U2SURP, WDR45B, MARS1, OGA, PA2G4, DEPDC1B, HSPA5, KIF4A, CSE1L, NEK7,
TAF1D, SCLT1, PNISR, GGNBP2, PPP2R5E, EIF5B, DCAF7, UBE2D2, HELLS, NCOR1, RPL26, RSRC1, GARS1, RAD21, MTHFD2, ARHGAP12, TRMT112, EIF3A, GRB2, DDX46, KNL1, MAP3K2, IMMT, GOLGA4, KHDRBS1

Gene list: AZD-8055_A-427
AZD-8055 perturbation in A-427 cell line (Tahoe Therapeutics)
